2,3,7,8-tetrachlorodibenzo-p-dioxin 10852289 rat GSE48100 sample 3111
Rattus norvegicus, Enrichr library Drug Perturbations from GEO

Study: GSE48100
Set type: genes differentially expressed after treatment with a drug or compound
Resource: http://www.ncbi.nlm.nih.gov/geo/

Up-regulated or higher (296):
Aars1 Abhd3 Abr Acat2 Adcyap1 Adra1b Agt Akr1b1 Aldoa Aldoc Ankrd46 Ap1m1 Ap2b1 Ap2m1 Aplp1 App Arhgdia Arhgdig Arpc4 Atg9a Atp1a2 Atp1b1 Atp1b2 Atp2a2 Atp5f1a
Atp5f1b Atp5pf Atp6v0a1 Atp6v0c Atp6v0d1 Atp6v1b2 Atxn10 B2m Bex2 Bex3 Blcap Bok Cab39 Calb2 Caly Cbr1 Ccdc47 Cck Cct2 Cd47 Cd81 Cd83 Cdc37 Cetn2 Cfap144
Cfap36 Cfl1 Chst1 Clasp2 Clta Cltc Clu Cnrip1 Cox4i1 Cox5b Cox7a2l Cox7b Cspg5 Ctsb Cyb561 Dad1 Dbi Ddah1 Dnaja1 Drg1 Dync1h1 Dync1li2 Dynlrb1 Eef1a2 Eef1b2
Eef2 Eif1 Elp2 Emc2 Eno2 Enpp5 Epb41l3 Evl Fth1 Gabbr1 Gabbr2 Gap43 Gdi1 Glud1 Gnb1 Gprasp1 Gpx3 Grina Gstm7 H3f3b Habp4 Hadhb HBA1 Hbb-b1
Hdac11 Hdc Hmgcs1 Hmgn1 Hnrnpu Hsp90b1 Hspa5 Idh3g Ifi27 Ifi27l2a Ina Inpp5a Itm2c Kcnc2 Kidins220 Kif3c Lage3 Ldha Ldhb Hba-a3 Lrrc23 Macroh2a1 Map1lc3a Map1lc3b Mdh1
Mdh2 Mfn2 Mif Mmadhc Mob4 Morf4l2 Mrpl18 Mrpl48 Naca Ncdn Ndrg2 Ndrg4 Ndufa12 Ndufa6 Ndufa8 Ndufb8 Nedd8 Nell1 Nell2 Nfkbia Nnat Npc2 Npm1 Nsmf Ntng1
Nucb1 Ociad1 Olfm1 Ostc Pabpn1 Pcp4 Pcsk1n Pcyox1 Pebp1 Pfdn5 Pfdn6 Pfkm Pgk1 Phgdh Plekhb2 Plpp3 Pmch Pnck Pomc Ppia Ppp3r1 Ppt1 Prdx1 Prdx2 Prdx6
Prkaca Prkcd Prmt1 Prpf19 Prph Psap Psma6 Psmb4 Psmb5 Psmb6 Psmb7 Psmc4 Pygb Qdpr Ran Rasd1 Resp18 Rgs3 Rgs4 Rgs7 Rhoa Rhob Rnd2 Rnf10 Rnf182
Rpl10a Rpl13a Rpl19 Rpl27 Rpl30 Rpl35a Rpl36al1 Rpl4 Rpl41 Rpn2 Rps17 Rps20 Rps25 Rps27 Rps27a Rps29 Rps6 Rps7 Rps9 Rtn1 Rtn4 Rtp4 S100a1 S100b Saraf
Scd Scg5 Sdhc Sdhd Selenok Selenow Sema4f Serinc1 Serinc3 Sgk1 Skp1 Slc12a5 Slc17a6 Slc1a1 Slc1a3 Slc20a1 Smc1a Snurf Sod1 Sparc Spint2 Spock2 Spsb3 Srp14 Srp19
Stmn1 Stmn3 Strap Stxbp1 Sumo2 Sumo3 Swi5 Synpo2 Syp Syt1 Tagln3 Tecr Thtpa Thy1 Timm8b Tle5 Tmco1 Tmed9 Tmem130 Tmem50b Tmx2 Tpi1 Trak1 Trappc1 Trappc4
Trim8 Tsc22d3 Tshb Tspan3 Ttyh1 Tuba1b Tuba4a Tubb2a Tubb3 Txn1 Ubb Uchl1 Uqcrb Usp14 Vdac1 Vdac3 Vps28 Yjefn3 Ywhab Ywhae Ywhah Zer1

Down-regulated or lower (303):
Abhd17c, Abhd4, Acot13, Adk, Adora2a, Adss2, Aga, Akr1a1, Akr1c13, Alcam, Anapc11, Anxa11, Ap2s1, Aph1b, Apoc1, Arf5, Arpc5, Asah1, Asphd2, Atp2b3, Atp5f1c, Atp6v0e1, Atp6v1d, Atp6v1g1, Atp6v1g2,
Avp, Babam1, Baiap2, Bnip3, C1qb, C1qbp, C1qtnf4, Cabin1, Camk2b, Camk2g, Camk2n1, Camsap2, Camta2, Ccn2, Ccn3, Ccnh, Ccni, Cct6a, Cd164, Cd63, Cd99, Cdc42, Cdhr1, Cdipt, Cdk5r2,
Celf4, Chmp5, Chn1, Cmc1, Cmpk1, Cnbp, Cnih1, Cnot8, Col1a2, Coq10b, Cox5a, Cox8a, Cst3, Cstb, Ctss, Cycs, Ddn, Dennd5a, Efnb3, Egr1, Eif4a2, Eif4h, Emc6, Epb41l1, Ephx2,
Fam32a, Fam8a1, Fbln1, Fbxl5, Fbxo2, Fchsd2, Fdx1, Fez1, Fnta, Fstl1, Ftl1, Fuca1, Gad1, Gda, Gdf1, Gdpd1, Gfap, Gja1, Gltp, Gnai2, Gnao1, Gng7, Gp1bb, Gpr88, Gpx4,
Gria2, Gstm5, Gucy1b1, H2AFX, Hcfc1r1, Hcrt, Hexb, Hint2, Hmgn2, Hnrnpf, Hopx, Hpca, Hsd17b11, Hspd1, Htra1, Id2, Igf2, Igfbp2, Igfbp7, Iscu, Itih3, Itm2a, Itm2b, Itpka, Ivns1abp,
Jakmip1, Jpt1, Kcnh3, Kgd4, Klc1, Lamp5, Lamtor2, Lcat, Lcmt1, Lmo4, Kifbp, Lpar1, Lpl, Lsm12, Lzts1, Mafg, Maged1, Magee1, Malsu1, Map2k1, Map2k2, Mark2, Mbp, Mfge8, Mgat4b,
Mobp, Mrps33, Mt1a, Mt3, Myo6, Ncald, Ndn, Ndufa10, Ndufb11, Ndufb2, Ndufb5, Ndufb9, Ndufs5, Ndufv2, Necab2, Nkiras1, Nkx6-2, Nme1, Nmu, Nop53, Npy, Ca2, Nrgn, Nupr1, Oaz1,
Ogn, Ola1, Oxt, Park7, Pbx3, Pdcd5, Pdcd6, Pde10a, Pdhb, Pdpk1, Pdpn, Pds5b, Penk, Pip4p1, Pkig, Plekhb1, Plp1, Pmepa1, Pnp, Polr1d, Ppp1r14b, Ppp1r1b, Ppp2cb, Ppp2r5e, Prkcb,
Prkcz, Prnp, Prr7, Psmb1, Psmd3, Ptgds, Pttg1ip, Rab26, Rab28, Rala, Ralbp1, Rarres2, Rasd2, Rbfox1, Rcn2, Retsat, C5h1orf122, C12h12orf76, Dele1, Rgs2, Rgs9, Rnase4, Rpl10, Rpl13, Rpl14,
Rpl17, Rpl18, Rpl22, Rpl23a, Rpl24, Rpl29, Rpl3, Rpl32, Rpl6, Rpl8, Rpl9, Rplp0, Rplp1, Rps10, Rps14, Rps15, Rps18, Rps2, Rps26, Rps3, Rps4x, Rpsa, Rraga, Rxrg, Scand1,
Scg3, Scn3b, Scpep1, Sdc2, Sec62, Selenof, Septin8, Sirpa, Slc25a1, Slc25a3, Slc25a4, Slc6a3, Smpd1, Snrpn, Sparcl1, Sst, Stim1, Stmn2, Stub1, Tac1, Taldo1, Tesc, Tex264, Tf, Th,
Thoc7, Thra, Tm2d1, Tmed2, Tmeff2, Tmem208, Tmem248, Tmem50a, Tnip1, Tomm20, Tpt1, Trappc2, Trh, Ttc9b, Tuba1a, Txndc15, Txnip, Ubqln2, Uqcrh, Vars1, Vdac2, Vim, Xbp1, Yaf2, Ywhaq,
Zfp207, Zfp358, Zfp428
